Organism: Homo sapiens
Source: DSigDB
Evidence: expression signature from Connectivity Map microarrays

Down in PC3 cells (2):
APP, PDCD6

Up in PC3 cells (5):
DCAF7, HMOX1, MET, PEG10, PIP5K1A

Compound: terguride
